Organism: Homo sapiens
Source: Harmonizome dataset LINCS L1000 CMAP Signatures of Differentially Expressed Genes for Small Molecules
Set type: small molecule perturbation
Association: gene-small molecule associations by differential expression of gene following small molecule perturbation
Measurement: gene expression by L1000 assay

Increased expression (25):
- 1060P11.3
- ARHGDIA (Rho GDP dissociation inhibitor alpha)
- BBOX1 (gamma-butyrobetaine hydroxylase 1)
- BGN (biglycan)
- BHLHE41 (basic helix-loop-helix family member e41)
- BMP2 (bone morphogenetic protein 2)
- CD9 (CD9 molecule)
- CPE (carboxypeptidase E)
- DOK5 (docking protein 5)
- EPAS1 (endothelial PAS domain protein 1)
- FAM107A (family with sequence similarity 107 member A)
- FHL1 (four and a half LIM domains 1)
- G0S2 (G0/G1 switch 2)
- HTRA1 (HtrA serine peptidase 1)
- KCNJ16 (potassium inwardly rectifying channel subfamily J member 16)
- MEF2C (myocyte enhancer factor 2C)
- MMP1 (matrix metallopeptidase 1)
- POSTN (periostin)
- RGS5 (regulator of G protein signaling 5)
- ROBO1 (roundabout guidance receptor 1)
- RPL10 (ribosomal protein L10)
- SPARCL1 (SPARC like 1)
- SULF1 (sulfatase 1)
- TFPI2 (tissue factor pathway inhibitor 2)
- THBS2 (thrombospondin 2)

Decreased expression (42):
- AKR1B10 (aldo-keto reductase family 1 member B10)
- AKR1C3 (aldo-keto reductase family 1 member C3)
- RBM47 (RNA binding motif protein 47)
- ARPP19 (cAMP regulated phosphoprotein 19)
- AGR2 (anterior gradient 2, protein disulphide isomerase family member)
- APOD (apolipoprotein D)
- PCLAF (PCNA clamp associated factor)
- BASP1 (brain abundant membrane attached signal protein 1)
- GCNT1 (glucosaminyl (N-acetyl) transferase 1)
- GPD1L (glycerol-3-phosphate dehydrogenase 1 like)
- TOP2A (DNA topoisomerase II alpha)
- SLC25A36 (solute carrier family 25 member 36)
- SLC26A2 (solute carrier family 26 member 2)
- TMPRSS2 (transmembrane serine protease 2)
- PLAC8 (placenta associated 8)
- CLCN3 (Cl-/H+ antiporter 3)
- TNFSF10 (TNF superfamily member 10)
- KIF20A (kinesin family member 20A)
- HOXC6 (homeobox C6)
- FOXO4 (forkhead box O4)
- ALDH1A3 (aldehyde dehydrogenase 1 family member A3)
- PLS1 (plastin 1)
- MAPK6 (mitogen-activated protein kinase 6)
- GLRX (glutaredoxin)
- LAPTM4B (lysosomal protein transmembrane 4 beta)
- CST3 (cystatin C)
- TSPAN13 (tetraspanin 13)
- DLD (dihydrolipoamide dehydrogenase)
- BIK (BCL2 interacting killer)
- AKAP7 (A-kinase anchoring protein 7)
- ELP1 (elongator acetyltransferase complex subunit 1)
- STAT3 (signal transducer and activator of transcription 3)
- ATP1B1 (ATPase Na+/K+ transporting subunit beta 1)
- FXYD3 (FXYD domain containing ion transport regulator 3)
- ME1 (malic enzyme 1)
- SLC44A4 (solute carrier family 44 member 4)
- BST2 (bone marrow stromal cell antigen 2)
- PRKCD (protein kinase C delta)
- CHPT1 (choline phosphotransferase 1)
- NKX3-1 (NK3 homeobox 1)
- IGFBP2 (insulin like growth factor binding protein 2)
- GRHL2 (grainyhead like transcription factor 2)

Set: BRD-K03568209_7-hydroxy-2,3,4,5-tetrahydro-1H-[1]benzofuro[2,3-c]azepin-1-one_VCAP_6.0_h_10.0_um
